PAK4 knockdown 96h HEPG2
Homo sapiens, Enrichr library L1000 Kinase and GPCR Perturbations

Set type: genes differentially expressed after knockdown, knockout, mutation or overexpression of the named gene
Resource: https://clue.io/

Up-regulated or higher (300):
MC2R, KANSL3, LIMS3, ALLC, SYN2, PSG11, LINC01558, RPL23A, ORC4, KIF17, SCAND2P, EPB42, LY6G5C, ZNF79, GRIK4, SLC9A3, LOC157562, IFNW1, DKFZP434C153, DISC1, LOC100287483, HS3ST3B1, DYM, CIITA, IL23A,
SIGLEC8, COL4A3, TBX4, ATXN8OS, FASLG, SNHG20, NYX, PFN1, PISD, PMS2P4, H4C4, RYR2, ONECUT1, SPMAP2, VHL, OR2B2, EP300, URB1, LOC389906, ERICH1, KCNE2, SLC8A1, ANKMY1, ZNF816, MCM3AP,
DNAH9, SLC6A2, RPS4X, COL19A1, GALR2, GPR45, SLC25A30, STK38, RPL10, LOC647070, SOX2, LOC100506571, WRNIP1, CDKL2, BARX2, IFNA16, FSTL4, IFNA7, H2AC15, IL5RA, POU4F2, SCTR, HCG4B, TRAPPC2, DCLK2,
ZNF3, EEF1G, ZNF235, PAX7, TRPC7, AMOT, ESS2, KCNJ14, FBXO41, BTNL2, OR1F1, CACNG2, CETN1, CFAP70, EFCAB6, MCHR1, DTNB, RAB40A, RRH, SAXO6, CBX2, AANAT, MIR600HG, PRG3, IFNA4,
TMEM143, IKZF1, OR10H2, SMIM8, FAM20B, PSG2, INPP4A, LOC257152, SLC25A4, TAF9B, RHD, ZSWIM1, KLHL35, TAS2R8, KCNA10, DCAF4, KCNMB3, PCBP3, MYH15, NMBR, IMPG2, FLJ11292, CROCCP3, DNAH6, DLX4,
DIAPH2-AS1, GABRQ, IGSF9B, TAS2R14, EMX1, CHD2, DGCR2, LOC100093698, OR7E19P, SP2, IKZF2, CEP41, MYT1, RNF185, CSPP1, TTLL4, NPY4R, EXTL1, CLDN17, MAP1A, MTNR1A, TEX15, MAU2, ANP32CP, ZNF695,
RPA4, TRIM10, TBX5, OR1G1, NHLRC2, ATP8B3, TNR, GPLD1, NCR1, KCNC1, METTL16, CCZ1, SIGLEC6, GRIA4, NPVF, LATS1, KCNH2, LINC01587, MFNG, OR1E1, TRHR, SPATA6L, DLGAP2, OR7A10, EDA,
MED25, SYK, ZNF500, OR10H3, DDR1-DT, GPR132, GPR173, TFR2, RNF5, TAS2R16, PRKCH, NKRF, PRDM5, OR1F2P, CEACAM21, CDC14A, PCDH11X, VPS13B, FASTKD2, GRM7, STEEP1, MRM2, IRGC, ADAMTS6, WDR41,
SETD4, PPP2R1B, XCR1, LARGE1, A4GNT, AVPR1A, CALCR, ADAM22, HRH4, AIPL1, ASIC2, RPS2P45, EEF1A1, RAVER2, GFRA2, LINC00474, FETUB, KRT38, ZNF778, ADRB3, RGS11, GNAT2, TAAR5, DNAI4, PSPN,
RHAG, GPR137, NFKBIE, FAM204A, GAS8-AS1, TRPC4, TAF6L, GPR157, NPAP1, ADAMTS20, FAM149A, CDADC1, SPN, ZFR2, ZNF74, SMC1A, PGRMC2, CFAP74, KIAA1654, CCR8, STX2, EPB41, PSG6, CTAGE1, KDM8,
GSN-AS1, HTR1E, LILRB5, MAPK4, PLA2G2E, DGKG, MAPK8IP1, PRPH2, HMHB1, LIMD1, TAF4B, PPIA, ZKSCAN8, CACNA1I, TAAR2, RPL32, USP22, FGF22, SIRT4, ZNF510, ABHD6, ST7L, CERNA1, SLC22A13, BPNT1,
HOXA2, LPAL2, KCNE1, PCBD1, CHRNA10, RS1, RPL5, SPAM1, PRPS1L1, RPS18, ELOA2, RPS6, EPOR, QTRT2, QPCTL, ARL4D, TOP3A, OR12D3, KRT12, EDRF1, CFAP46, PRAMEF10, UNC45A, SEMA3D, OR2S2

Down-regulated or lower (300):
ARF5, TMEM222, TECPR2, BFSP2, BTN2A3P, LRRC1, DIO3, SLC12A4, ZNF384, CCNJL, ZBTB14, GIPR, MYEF2, CEBPB, ARHGAP10, MAP4, MAP7D1, PDIA2, TUB, SIRT5, PARN, AARSD1, TTTY14, OTUD7B, UCP3,
GPR32, VCX2, OPRD1, MBD2, TMEM94, MAPK8IP3, MACROH2A1, EDC4, ZIC4, DUSP7, BOK, AP4S1, HMGXB3, SNRNP40, OR10C1, INSRR, IQCK, BAZ1B, RPS23, CCDC85C, PITX3, FMNL1, GPX5, SLC9D1, WNT1,
HOXD9, MTHFR, GNRH2, GDF15, TXLNA, AKAP5, CSNK1A1, LETM1, RAX, LHX5, SRRM2, NMRK2, SH3BP1, FGF18, PSMB1, FOXE3, NCOR2, ZSCAN12, SOCS3, PYGO1, YIF1B, BMP1, MTMR8, MAN1A2, RXFP3,
FAM149B1, ZNF460, KLHL12, LMTK1, SPX, ETFB, ADM2, PTPRS, HMGCL, KHNYN, ST3GAL4, ZNF236, OGFR, DUS4L, POMT2, HTR1D, LIMK1, CASC3, GPATCH1, PRLH, NCBP1, ZBTB7B, LOC644450, HGC6.3, IL11,
LRRC75B, PAK4, BRAF, MED18, PUM1, BMP3, EXOG, NECTIN1, COQ7, SCNN1G, RNF126P1, CELF3, NAGLU, CPLX2, LRRFIP2, OCLM, UBN1, UBE3B, ANXA2P3, TIMP1, HCFC1, H6PD, SPOUT1, INO80D, FOXC2,
MGAT1, GSK3A, DNAJC8, HNRNPA1, PIGO, RCE1, ERGIC3, TULP1, FGF6, AFG3L2, SEC22A, FLJ20712, FAM110D, LMNA, OGG1, BECN1, IBSP, SIX5, CHRNA6, GPR135, PPARD, ENSA, TBC1D1, CNGB3, RASAL2,
HTR5A, RPSA, LOC100134713, NEU2, DOCK5, USF2, WNT8B, RPS27, ZKSCAN5, COL1A1, TEX28, ZNRF4, NCS1, NT5C, SLC5A5, MLL4, GOLGA1, ACTR8, TBC1D29P, HPSE2, TCOF1, DIAPH1, UTP6, JPH2, ZNF613,
FHOD1, CCHCR1, DMAC2L, PHLDB1, LOC100294145, TPSG1, AVP, CDKL5, PBRM1, MECR, HTT, RPL21, DGKQ, PPCDC, NPM1, ROS1, MAP3K12, SLC49A3, SPATS2L, XYLB, LGALS13, PRKAR2A, TMEM62, ZNF197, ANKS1B,
ADAM19, PSMC3IP, TWF2, ZNF174, ARHGAP5, PLCB2, C13ORF41, FGF8, NEUROD4, SLC13A2, PPP3R1, TECTA, SLC6A7, CT62, PLEKHH3, IL1RAPL1, DLG4, ETV2, ACAD10, UGGT2, CDK3, NOP16, TEX13A, RGS12, MDFI,
SDHB, ITGB1, AAGAB, BMP8A, FOXL1, KCNA2, SYNJ2, RPL6, PFDN1, RPL39, SLC24A1, CALU, RPL27, DKKL1, MANF, IPPK, QSER1, AFF3, FAM86C1P, RARS1, LINC01711, KPNA4, ARPC4, TFE3, RIN1,
GUCY2F, RAD51B, ATMIN, ZNF771, UBE3A, TAF12, TTC4, ARIH2, ZNF442, PPIP5K1, NOP14-AS1, RPL7, RPAP1, KIR3DX1, FSHB, TTC12, AKAP4, RALGAPB, SSX5, SMG5, UTY, OR12D2, PKNOX1, CTNNA1, PDZD7,
COQ6, OR2H2, ZNF142, BMAL1, COQ3, PRKAA2, RPS20, RPL13P5, WDR1, IFT20, ST8SIA2, SEMA4G, CDC25C, VWA7, KCNH1, PDLIM7, H3-4, KLK15, TP53BP1, SIPA1L3, MTNR1B, ZNF76, GH2, ZCCHC14, NSD1
